Organism: Homo sapiens
Source: Harmonizome dataset NIBR DRUG-seq U2OS MoA Box Gene Expression Profiles
Set type: drug perturbation
Association: gene-drug perturbation associations by differential expression of gene following drug perturbation
Measurement: gene expression by RNA-seq

Increased expression (16):
RPL12 NBEAL1 TMEM258 APRT FAU NDUFB11 RPP21 ATP5MF LGALS1 ROMO1 CSNK2B NDUFS6 TIMM8B PSMB3 RPL7A NME1

Gene set: AB-04-MQ83_0.1uM
Dose=0.1uM (Novartis)
